Organism: Homo sapiens
Source: Enrichr library Sciplex Drug Perturbation Signatures 2025
Set type: genes differentially expressed after treatment with a drug or compound
Resource: https://jaspar.elixir.no/

Up-regulated or higher (499):
ABHD18, ABHD2, ABTB3, ACACA, ACLY, ACTG1, ACTN4, ACTR2, ACTR3, ADCY9, AEBP2, AFF1, AFG2A, AGAP1, AGFG1, AGO1, AHCTF1, AHCYL1, AHNAK, AKR1B10, AKR1C2, ALDH3A1, ALDH3A2, AMBRA1, AMFR,
ANKRD27, ANKS1B, ANLN, ANO6, ANXA1, ANXA11, ANXA2, ANXA5, AP1S3, AP3M1, APPL2, AREG, ARHGAP11B, ARHGAP17, ARHGAP32, ARID1A, ARID4B, ARPC2, ARPC5, ASPH, ASPM, ATAD2, ATAD2B, ATAD5, ATF7IP2,
ATP2A2, ATP2B1, ATP5MF, ATRX, BAZ1B, BICD1, BLTP3B, BMPR1A, BOD1L1, BRCA1, BRI3BP, BRIP1, BTBD7, C2CD3, CABIN1, CACNA2D1, CALD1, CALR, CAMK1D, CAMKMT, CAP1, CAPZA1, CAPZB, CARD8, CBL,
CCDC18, CCDC88A, CCT3, CD81, CDK6, CEACAM6, CENPE, CENPF, CENPP, CEP135, CEP192, CEP290, CEP350, CERS2, CHCHD2, CHD3, CKAP5, CLIP1, CLMN, CLN6, CLOCK, CLSTN1, CLTA, CLTC, CLTCL1,
CNDP2, CNOT2, COG4, COMMD1, CORO1B, COXFA4, CREBBP, CRIM1, CSDE1, CSNK1G2, CSNK2A2, CTSC, CTTN, CUTC, CYP20A1, CYP2S1, CYTH3, DBI, DCAF12, DCLK2, DDX56, DENR, DGKD, DHCR7, DHDDS,
DHX29, DHX30, DIS3L, DIS3L2, DLG1, DLGAP5, DNA2, DNAJA1, DNAJC1, DOCK10, DOCK5, DSPP, DST, DSTN, DTYMK, DZIP1, ECT2, EGFR, EIF2AK1, EIF4E, EIF4G1, EIF4G3, ENAH, ENO1, ENTR1,
EPDR1, ERC1, ERI3, ESR1, FADS2, FAM193A, FANCC, FASN, FAT1, FBXL5, FLII, FLNB, FMN1, FOSL1, FOXK2, FOXO3, FTH1, FTL, G2E3, G3BP1, GABRB3, GALNT1, GAPDH, GARRE1, GCLC,
GCLM, GDNF, GGNBP2, GINS1, GLDC, GLMN, GLYR1, GNAS, GNPDA1, GOLIM4, GPC1, GSK3B, GSTCD, HACD3, HLCS, HMG20A, HMGA2, HNRNPA2B1, HNRNPD, HNRNPF, HPS5, HRNR, HSP90AA1, HSPBP1, HSPD1,
IARS1, IFT172, IGF2BP1, IGFBP3, IGFBP4, IL6R, INTS2, IPO9, ITPKB, ITSN2, JARID2, KANSL1, KARS1, KATNBL1, KCMF1, KHDC4, KHSRP, KIAA1217, KIF18A, KMT2C, KMT2E, KPNB1, KRT18, KRT8, KTN1,
LARGE1, LARP1, LARP4, LATS2, LCOR, LDAH, LGR4, LIMS1, LRIF1, LRIG1, LRRC23, LRRC58, MACF1, MAGI3, MAML2, MAP2K1, MAP4, MAP4K3, MAP7D1, MAPK8, MARCHF6, MARF1, MAST2, MBNL1, MCM7,
MCPH1, MDN1, MED13, MEIS2, METTL8, MGST1, MKI67, MLH3, MLLT3, MON2, MPG, MPHOSPH9, MRFAP1, MRTFA, MTMR12, MTOR, MTREX, MUSK, MYH9, MYO19, MYO1B, NACA, NAP1L1, NCAPD2, NCBP3,
NCK1, NDRG1, NDUFS1, NEDD1, NFE2L2, NFIA, NHLRC2, NHS, NIN, NIPSNAP1, NLK, NOP53, NOP56, NPAT, NR6A1, NRCAM, NTN4, NUCKS1, NUMA1, NUP107, NUP62CL, NUP98, NXN, OLA1, OSBPL10,
PACSIN2, PAFAH1B1, PAFAH1B2, PARN, PBK, PBX1, PBX3, PCDHB11, PCM1, PCSK5, PCSK7, PCYOX1, PDCD11, PDE3A, PDE4B, PDIA5, PER3, PFN1, PHACTR4, PHF20, PHF3, PHF8, PHGDH, PHIP, PIAS1,
PIF1, PIGK, PKN1, PLCD3, PLD5, PNPT1, POF1B, POLK, POLR2L, PPP3CA, PRC1, PRELID1, PRKAR2A, PRKDC, PRKRIP1, PRPF40A, PRRC2C, PSMD11, PSMD4, PTGES3, PYGB, QTMAN, R3HCC1L, RAB10, RAB28,
RAD18, RAD21, RBBP6, RBBP7, RBM15, RBM26, RBMS1, RBMX, RBPMS, RDX, RECQL, REPS1, RFX3, RHBDD3, RIN2, RNF10, RPAP1, RPAP2, RPH3AL, RPL27A, RPL31, RPL35, RPL37, RPL6, RPLP1,
RPLP2, RPRD1A, RPS18, RPS2, RPS20, RPS29, RPS6KA3, RRBP1, RSPO3, RTN4, S100A10, S100PBP, SCD, SCYL2, SDC1, SEC61A1, SEMA3C, SERGEF, SERPINE1, SETD2, SETD7, SGCD, SGO1, SH3D19, SIK3,
SLC12A2, SLC24A3, SLC25A12, SLC25A17, SLC39A6, SLC39A9, SLC5A6, SLC7A11, SLC7A5, SLC7A7, SLF1, SLMAP, SMARCC1, SMC3, SNRPB, SNRPD2, SNU13, SOCS4, SOS1, SPPL2A, SPTBN1, SRPK1, STAU1, STAU2, STIM1,
STIP1, SUCLG1, SUMF1, SUPT6H, SYNRG, SYT1, TBC1D4, TBC1D8, TCF7L2, TEAD1, TENM3, TESC, TGFB1, TGOLN2, THUMPD1, TJP1, TMCC1, TMPO, TNPO3, TNRC6B, TOB1, TPR, TRAF3, TRAK2, TRAM1,
TRIP11, TSPAN4, TUBA1B, TUBB4B, TUG1, TUT7, UACA, UBA2, UBE2E1, UBE3A, UBL4A, UBR2, UBR5, UGGT2, UNKL, UQCR11, UROS, USP22, USP25, USP40, USP47, USP48, USP9X, UTP18, UTP20,
VPS72, VTI1A, WDFY1, WDR62, WSB2, WWC1, XPO1, XPO6, XPR1, XRCC4, YIF1B, YME1L1, YY1AP1, ZBTB35, ZC3H13, ZDHHC9, ZFAND5, ZKSCAN1, ZMAT4, ZMPSTE24, ZNF146, ZNF148, ZNF532, ZNF654

Down-regulated or lower (500):
AARS1, ABCC3, ABCC4, ABHD17C, ABI2, ACBD3, ACOD1, ACYP2, ADAM17, ADGRA3, ADGRV1, AGGF1, AGO3, AHI1, AK8, AKAP12, AKT3, ALDH2, ALDH3B1, ANKRD17, ANKRD44, ANP32B, ANXA4, APP, ARFGEF2,
ARHGAP12, ARHGAP21, ARHGAP26, ARHGEF28, ARID1B, ARL15, ARRB1, ARSL, ASAP1, ASH1L, ATE1, ATOSA, ATP11B, ATP6V0E1, ATRN, ATXN1, ATXN3, AVPI1, BABAM2, BCAS3, BCL2L1, BCLAF1, BICC1, BMPR1B, BRAF,
BRCA2, BSG, CA12, CACNA1D, CAMK2D, CAPZA2, CAVIN1, CCDC12, CCDC57, CCND3, CCNY, CCNYL1, CDC42BPA, CDC42BPB, CEBPZ, CHD1L, CHD8, CHGB, CHST11, CLIP2, CLTB, CLU, CMIP, CMSS1, CNNM2,
CNOT10, CNTN1, CNTNAP3B, COL26A1, COMT, CORIN, CP, CPEB4, CPSF7, CPT1A, CRTAP, CRTC3, CSTPP1, CTBP2, CTNND1, CTPS1, CUL4A, CUX1, CYP24A1, CYP4F3, CYSTM1, DAPK1, DCAF1, DCAF10, DCAF6,
DCBLD2, DCDC2, DDX10, DDX39B, DENND1A, DENND4C, DHRS3, DIP2C, DNAAF9, DNAJC3, DNAJC7, DOCK4, DPY19L1, DUSP16, DYNC1H1, EAPP, EEF1D, EFL1, EFNA5, EGLN1, EHBP1, EHMT1, EIF2S3, EIF3K, ELL2,
EMC3, EMC7, EML4, EPB41L4A, EPHX1, ERBIN, ERC2, ERGIC1, ESYT2, ETFA, ETV4, EVA1C, EXOC1, EXOC6B, FAF2, FAM107B, FAM171A1, FAM222B, FAR1, FARP1, FBXL20, FBXO28, FBXW4, FCHSD2, FDFT1,
FGA, FGB, FGG, FHIT, FMNL2, FNDC3A, FOXK1, FOXP1, GABARAPL1, GALNT15, GATAD2B, GBE1, GCN1, GCNT2, GFPT1, GGA1, GLB1, GLIS3, GMDS, GNB5, GNL3L, GOLM1, GOLPH3L, GPC6, GPCPD1,
GPHN, GPR107, GPRC5A, GPS2, GPX2, GRAMD1A, GRIN2D, GTF2IRD1, H4C3, HADHB, HECTD1, HECTD4, HGSNAT, HIP1, HIPK2, HIPK3, HM13, HPGD, IDE, IGBP1, IMMP2L, INO80, IPO7, IQGAP2, IST1,
ITGAV, KANK1, KANSL2, KDM5B, KIF13A, KLF5, KPNA4, KRT81, KSR1, KYNU, LAMP2, LANCL1, LARP4B, LGSN, LITAF, LMBR1, LNX1, LPAR1, LPCAT3, LPGAT1, LPP, LRCH3, LRMDA, LRP10, LRP12,
LRP6, LRRC28, LRRFIP2, LUC7L, LUC7L3, MAML3, MAP2K4, MAP3K14, MAP7, MAPKAPK5, MDM2, MGA, MGAT5, MGLL, MGST3, MICU1, MKLN1, MLPH, MMAB, MPZ, MRPL13, MSI2, MSN, MTA3, MTCL2,
MUC5AC, MUC5B, MVP, MYADM, MYO15B, MYO18A, MYO1D, MYO5C, N4BP2L2, NAMPT, NCOA7, NCOR1, NDC1, NEBL, NEDD4, NEK9, NEMF, NF1, NFAT5, NFATC2IP, NFKBIB, NINL, NKTR, NPLOC4, NR1D2,
NR3C1, NR4A1, NRG1, NRIP1, NRP1, NSD2, NUFIP2, NUMB, NUMBL, OPHN1, OSBPL9, P4HB, PAPPA, PAQR5, PARD3B, PARP4, PATJ, PCDHB16, PCED1B, PCNX1, PCNX2, PCNX4, PDE10A, PDE4D, PDE8A,
PDLIM5, PDZD8, PIK3C2B, PIP5K1A, PKD1, PLA2G4A, PLAUR, PLCB1, PLEC, PLEKHA5, PLIN4, PLOD2, PLPP1, PLPP2, PMEPA1, PMM2, POM121, PON2, POU2F1, PPHLN1, PPIB, PPP1R9A, PPP2CB, PPP2R2A, PPP2R5E,
PPP4R3A, PRG2, PRKACB, PRKCA, PRKCSH, PRR14L, PRRC2B, PSME4, PTPRF, PTPRJ, PTPRK, PYGL, QKI, QRICH1, R3HDM2, RAB2A, RAB7A, RAD51B, RAI14, RAP1B, RAPH1, RARRES1, RASAL2, RBFOX3, RBM20,
RBM6, RBMS2, RERE, RHOT1, RHPN2, RIC8B, RICTOR, RIOK3, RNF145, RNF213, ROBO1, ROCK2, RPL10A, RPL23, RPL29, RPL32, RPS11, RPS14, RPS17, RPS3, RPS4X, RSL24D1, RTF2, RUFY2, SACM1L,
SAP30BP, SBF2, SBNO1, SCAF11, SEC24D, SEC31A, SECISBP2, SENP6, SEPTIN9, SERINC5, SESTD1, SETD5, SETDB1, SFTPA2, SGPL1, SH3KBP1, SH3PXD2B, SHANK2, SHLD1, SHLD2, SINHCAF, SIPA1L3, SKIL, SLC20A2, SLC22A3,
SLC23A1, SLC25A13, SLC2A13, SLC2A3, SLC35D4, SLC35F3, SLC35F5, SLC38A2, SLC39A11, SLC5A11, SLC9A7, SMIM14, SMYD3, SND1, SNX29, SNX6, SNX9, SP3, SPATS2L, SPIRE1, SQSTM1, SREBF2, SREK1, SRRM2, SSH1,
SSR1, ST3GAL3, ST6GAL2, STAT3, STK24, STK32B, STK38, SUCLG2, SUMF2, SUPT3H, TANGO6, TBL1XR1, TCAF1, TCP11L1, TFDP2, TFPI, TGFBR2, TGFBR3, THOC2, THRB, THSD4, TIAL1, TLK2, TLN1, TM4SF1,
TM4SF20, TM7SF3, TM9SF4, TMEM117, TMEM245, TMOD3, TNFRSF10A, TNKS2, TNS3, TOM1L1, TP53I3, TRA2A, TRAPPC10, TRIP12, TRPC4AP, TSPAN14, TTC27, TTF2, TXN2, UBAC2, UBE2H, UBTD2, UGGT1, UNC13A, UNC13B,
UNK, USP34, USP53, UTRN, VASP, VAV3, VCAN, VEZT, VPS13A, VPS54, VWA8, WASHC4, WDFY2, WDR26, WWP1, WWTR1, XXYLT1, YIPF4, ZBTB20, ZFAND6, ZFHX3, ZFYVE16, ZMYM2, ZNF207, ZNRF3

Gene set: A549 TIE2 KINASE INHIBITOR 10NM 24H
